Organism: Homo sapiens
Source: Enrichr library Sciplex Drug Perturbation Signatures 2025
Set type: genes differentially expressed after treatment with a drug or compound
Resource: https://jaspar.elixir.no/

Up-regulated or higher (499):
ABAT, ABCC5, ABI2, ABR, ACBD6, ACTG1, ADAM15, ADAMTS19, ADAR, AGO2, AGPAT3, AHCYL1, AHCYL2, AKR1B10, ALDH3A1, ANP32A, AP4E1, APP, APPBP2, APRT, ARF4, ARHGAP12, ARHGAP35, ARHGDIA, ARIH1,
ASAP1, ASF1B, ASPSCR1, ATP1A4, ATP2A3, ATP2B4, ATP5F1D, ATXN2, ATXN3, ATXN7, BABAM2, BAIAP2, BASP1, BAZ1A, BBX, BCAS3, BICD2, BIRC6, BMPR2, BMS1, BPTF, BRI3BP, BRK1, BTBD9, BUD31,
CA12, CADM1, CALU, CAMK1D, CAPNS1, CARM1, CASK, CBFA2T3, CBL, CCDC170, CCDC83, CCND1, CCNI, CCT4, CD151, CD2AP, CDC42BPA, CDC42SE1, CDV3, CENPP, CEP15, CFAP97D1, CHD1L, CHD6, CHMP4B,
CLDN4, CLEC16A, CLNS1A, CMBL, CMSS1, CNNM2, COA1, COBLL1, COL12A1, COP1, COPB2, CORO2A, COX19, COX7C, CPNE3, CRACDL, CRK, CSDE1, CSTB, CSTPP1, CTBP2, CTNNA1, CTNND2, CUEDC1, CUEDC2,
CUL3, CXXC5, CYBC1, DAD1, DCAF5, DCAF7, DCDC2, DCP2, DDX42, DENND4C, DEPDC5, DESI2, DFFA, DHX9, DIP2C, DKC1, DLG1, DNAJC13, DNM2, DOCK4, DOCK5, DSTYK, DYNC1H1, DYNC1LI2, DYNLL2,
EAPP, ECE1, EEF2, EEIG1, EEIG2, EIF2AK2, EIF2B3, EIF3E, EIF4B, EIF4EBP2, EIF5, EIF5AL1, ELAPOR2, ELF2, ENSA, EPHA4, ERBB3, ERBB4, ERBIN, ERC1, ERC2, ESR1, ETF1, EVL, FAM193A,
FAM222B, FBH1, FBXW11, FBXW7, FBXW8, FGD4, FKBP4, FKBP5, FLNA, FNDC3B, FOXO3, FTSJ3, GAPDH, GART, GIGYF2, GLCE, GLRA3, GMPS, GNAS, GNB1, GNG12, GOLGB1, GOLM2, GPATCH2, GRB2,
GRSF1, GSE1, GTSE1, H3-3B, HACD3, HDGF, HIPK2, HM13, HMCN1, HNRNPA1, HNRNPC, HNRNPK, HOMER1, HSDL2, HSP90AA1, HSP90AB1, HSPA8, HSPB1, HSPD1, IFI27, IGFBP4, IRF3, ITPR2, KATNBL1, KDELR1,
KDM5B, KLHL22, KLHL36, KLHL4, KPNA6, KPNB1, KRT19, KRT8, KRT80, KSR2, KTN1, LDAH, LMNB1, LPP, LRCH3, LRPPRC, LRRC58, LRRC59, LRRFIP1, LYRM2, MACC1, MACF1, MAP3K20, MARCKSL1, MARVELD2,
MAST4, MBD4, MBOAT7, MCU, MDGA2, MDM2, MDN1, MED13, MED13L, MED14, MELK, MGMT, MGRN1, MICU1, MKLN1, MORF4L2, MPP2, MRPL37, MRPS18A, MRTFA, MSH3, MSI2, MUC5B, MYH14, MYO10,
MYO19, MYO1E, NAA16, NACC2, NDUFAB1, NDUFAF6, NDUFS8, NDUFV1, NHP2, NINL, NKTR, NOL11, NOLC1, NOP58, NOTCH3, NPC1, NPEPPS, NQO1, NRF1, NRP1, NSMCE2, NUDCD3, NUP107, NUP210, ORAI2,
OS9, OSBPL10, OSBPL2, OSBPL8, OTUD4, OXA1L, PABPC1, PALB2, PAN3, PAPSS1, PCSK6, PCYOX1, PCYT1A, PDE4D, PDS5A, PDZRN3, PEBP1, PHF20, PHPT1, PHYKPL, PI4KB, PIGL, PIK3CA, PIP4K2A, PIP5K1A,
PKMYT1, PKN2, PLCG1, PLXNA4, POLR2A, POLR2L, POTEF, PPFIA1, PPL, PPM1D, PPM1H, PPP1R13B, PPP3CA, PRDX1, PREX1, PRKCZ, PRKG1, PRPF40A, PRPF8, PSD3, PSMA7, PSMD8, PTPRE, PTPRG, PTRH2,
PUM3, PUS7, RABEP2, RALGAPB, RALGPS1, RARS1, RASSF8, RBBP6, RBFOX2, RC3H2, RCOR1, RDX, REST, REV3L, RHOBTB3, RHPN2, RIGI, RNF167, RNF213, RNF40, RNPS1, ROBO1, ROCK2, RPL11, RPL14,
RPL19, RPL26, RPL28, RPL32, RPL39, RPLP2, RPRD2, RPS12, RPS15, RPS16, RPS2, RPS29, RPS6, RPS7, RSF1, RSL1D1, RTF2, S100A11, SAMD8, SCFD1, SCFD2, SEC22A, SEC61B, SECISBP2L, SEPTIN7,
SEPTIN9, SERINC5, SET, SETD3, SETD5, SF3A1, SF3B3, SH3BP5, SHISA9, SHTN1, SIN3A, SLC30A6, SLC7A2, SLCO3A1, SLF2, SMAD3, SMG5, SMG6, SMURF2, SND1, SNRPA, SNTB2, SORT1, SOX4, SRGAP1,
SRRM2, SRSF10, ST3GAL1, STC2, STK38, STRN, STRN3, STYXL1, SUGP2, SULT2B1, SUSD6, SYT1, SYTL2, TASOR2, TASP1, TBC1D8, TBC1D9B, TCF12, TCF20, TEAD1, TEX14, TFF1, TFF3, THBS1, THOC7,
TLK2, TMEM131, TMEM165, TMEM184C, TMEM245, TMEM248, TMTC4, TMX4, TNKS, TOB1, TPD52, TPM1, TPM4, TRAF3, TRIM27, TRIM33, TRIM37, TRIO, TRPS1, TRRAP, TSC22D1, TSPAN13, TSPAN15, TTC1, TTC3,
TUBA1B, TUBA1C, TUBB4B, TUBGCP2, UBE2D3, UBE2R2, UBE3C, UBL4A, UBR5, UGDH, UQCRC2, USP12, USP32, USP36, USP9X, VAV3, VCP, VEZF1, VEZT, VMP1, VPS13B, VPS72, WAC, WASF2, WDFY3,
WDR59, WWOX, XIAP, YLPM1, YME1L1, YWHAB, YWHAG, YY1, ZC3HAV1, ZFC3H1, ZKSCAN1, ZMIZ1, ZMYM4, ZMYND11, ZMYND8, ZNF148, ZNF217, ZNF43, ZNF431, ZNF562, ZNF609, ZNF721, ZNFX1, ZNRF1

Down-regulated or lower (499):
ABCA12, ACACA, ACSL3, ACTR2, ADAM10, ADAM17, ADCY1, ADGRG1, AFTPH, AGAP3, AGR2, AHNAK, AIF1L, AIFM1, AK1, AKAP9, ALCAM, ANK3, ANKLE2, ANKRD17, ANKS1B, ANO10, AP2B1, APLP2, AREG,
ARFGEF2, ARHGAP26, ARHGAP32, ARHGEF10L, ARID4B, ASCC1, ASCC3, ATF7IP, ATF7IP2, ATP5F1C, ATP5MJ, ATP6AP1, ATP6V0E1, ATP8B1, ATP9A, ATRNL1, ATXN1, AZIN1, BAG3, BAZ1B, BCAS4, BCL7A, BCL9L, BCR, BRAT1,
BRD10, BRIP1, CABIN1, CACNG4, CACUL1, CADPS2, CANX, CAPN8, CAPZA1, CAPZB, CCAR1, CCDC12, CCDC57, CCNF, CCSER1, CD44, CD46, CD59, CD9, CDC73, CDK17, CDK19, CDK5RAP2, CDYL, CELF1,
CELSR2, CENPF, CEP250, CEP83, CEP95, CERT1, CHD7, CHD9, CHFR, CHMP1A, CHRNA5, CHURC1, CKAP5, CLIC4, CLPX, CLSTN1, CLSTN2, CNOT2, COMMD1, COMMD10, COPE, COPS9, CORO1B, COX6A1, COX6C,
CPT1A, CRTC3, CSPP1, CST3, CTSD, CUL5, DAAM1, DCTN4, DDAH1, DDR1, DDX10, DENND1A, DGKH, DHX15, DHX36, DIP2B, DLG5, DLGAP5, DNAJC2, DNASE1L1, DNMBP, DOCK9, DSCAM, DSPP, DSTN,
DTD1, DTNB, ECPAS, EIF2AK3, EIF3A, EIF4G2, EIF4G3, ELOVL6, EMSY, ENTPD5, ENTREP1, EPB41L5, EPC1, EPC2, EPCAM, EPN2, EPS15L1, EPS8, EXOC4, EXOC6B, FA2H, FAF2, FAM117B, FANCI, FBXO11,
FGF12, FGF13, FIGN, FLNB, FMR1, FRYL, FUT8, FXYD3, FZD6, FZR1, G2E3, GALK2, GALNT11, GATA3, GATAD2A, GCN1, GDE1, GFRA1, GNPTAB, GNS, GOLGA2, GOLGA4, GPATCH8, GPC6, GPHN,
GPRC5A, GREB1, GREB1L, GRHL2, GRN, GTF2IRD2B, GTF3C1, HECW2, HEXA, HID1, HIP1, HIVEP1, HIVEP3, HMGCR, HNRNPA3, HOOK2, HS3ST3A1, HUWE1, IDH2, IGF1R, IGFBP5, IL17RA, INO80D, INSIG1, INTS2,
INTS8, IQANK1, IRF2BPL, IRS1, ITGA2, ITGB4, JARID2, JUP, KCNK5, KDELR2, KDM3A, KIAA0319L, KIF13A, KLF3, KMT2A, KNL1, KRT18, KYNU, LAMP2, LARP4, LATS1, LDLR, LDLRAD3, LGALS3, LGALS3BP,
LLGL2, LMBR1, LOC112694756, LPCAT1, LRMDA, MACROD2, MADD, MAGED2, MAML1, MAN1A2, MAP3K1, MAP3K2, MAP3K5, MAP4K3, MARCHF6, MARVELD3, MAST3, MBD5, MBTD1, MCCC2, MCM3AP, MDM4, MECOM, MEF2D, METTL8,
MGP, MINDY2, MON2, MREG, MSMO1, MUC16, MVD, MYB, MYCBP2, MYH9, NACC1, NALF1, NCAM2, NCKAP5, NCOA6, NDUFB1, NEMP1, NFAT5, NFX1, NHSL1, NLK, NOTCH2, NPNT, NPRL3, NR1D2,
NR2F2, NR6A1, NRBP1, NRCAM, NRG3, NSD3, NSMCE1, NT5C3A, NTN1, NXNL2, OGT, OLA1, PACS1, PAFAH1B3, PAICS, PALS1, PARD3, PARD6B, PBRM1, PBX1, PBX3, PCNT, PCNX4, PDE7A, PER2,
PGCKA1, PHF3, PIAS1, PIGT, PIK3R1, PKM, PKP4, PLCB1, PLCB4, PLEKHA6, PLOD1, PLXDC2, PLXNB2, PMEPA1, PPIB, PPIG, PPP1R12A, PPP1R12B, PRC1, PRICKLE2, PRIM2, PRKAG2, PRKCE, PRKCH, PRKD2,
PRKDC, PRKRIP1, PRLR, PSMC5, PTK2, PTPRA, PTPRF, PXDN, QTMAN, R3HDM1, R3HDM2, RAB10, RAB31, RABEP1, RABGAP1L, RACK1, RAD9A, RB1CC1, RBM15, RBM25, RBMS1, RBMX, RCAN2, RDH11, RFX7,
RGS6, RNF13, RNF216, RPL10A, RPL13A, RPL18, RPL23A, RPL27A, RPL29, RPL37A, RPL5, RPL6, RPN2, RPS10, RPS18, RPS27, RPS5, RRM1, RTN3, RTN4, S100A10, SAMD12, SCARB2, SCD, SCRN1,
SCUBE2, SEC11A, SEC23A, SELENBP1, SEMA3C, SENP6, SERPINA3, SETDB1, SFTPA2, SFXN2, SGMS1, SHANK2, SHROOM2, SHROOM3, SIDT1, SIK3, SLC17A5, SLC19A2, SLC1A5, SLC24A3, SLC25A25, SLC25A29, SLC25A43, SLC38A2, SLC39A11,
SLC39A6, SMAD2, SMG1, SMURF1, SMYD3, SNX1, SNX24, SON, SOS2, SPAG9, SPATS2, SPICE1, SPOP, SPPL2A, SPTAN1, SREBF2, SRPK2, ST8SIA6, STAU1, STIL, STK24, SUCO, SULF2, SUMF1, SUPT20H,
SYAP1, SYBU, SYNE2, TAPBP, TAX1BP1, TBC1D9, TBL1XR1, TET2, TET3, THADA, THRB, THSD4, TIAM1, TJP2, TM9SF2, TMBIM6, TMCC1, TMEM117, TMEM123, TMEM164, TMEM64, TMOD3, TMPRSS4, TMX1, TOP2B,
TOP6BL, TPBG, TPX2, TRERF1, TRIP11, TRIP12, TRMT2B, TSC22D2, TTC39B, TULP4, UACA, UBAP2, UBC, UBE2E2, UBE2H, UBE3A, UBE3D, UBE4B, UBN2, UBXN7, UCP2, UGGT1, UGGT2, ULK1, UNK,
USP7, UVRAG, VRK3, VWA8, WDR1, WWC2, XBP1, XPO1, XPO4, XPR1, YIPF4, ZBTB7A, ZC3H14, ZC3H7A, ZC3H7B, ZDHHC20, ZDHHC7, ZFYVE16, ZNF106, ZNF346, ZNF507, ZSWIM5, ZXDC, ZZZ3

Gene set: MCF7 THIOTEPA 1ΜM 24H
